Gene set: BRD-K84203638_4-[(1-methyl-2-oxo-1,2-dihydroquinolin-4-yl)oxy]-N-(4-methylpyridin-2-yl)butanamide_HA1E_24.0_h_10.0_um
Species: Homo sapiens
Database: Harmonizome dataset LINCS L1000 CMAP Signatures of Differentially Expressed Genes for Small Molecules
Set type: small molecule perturbation
Association: gene-small molecule associations by differential expression of gene following small molecule perturbation
Measurement: gene expression by L1000 assay

Increased expression (166):
PMAIP1, SCGB1D2, CDO1, NUAK1, HEY1, PPP1R16B, KRT5, CDKN1A, TPSB2, LPAR6, ADGRL2, HSPA6, ENC1, CXCL14, MAFB, H1-2, ACKR3, TPSAB1, SDC1, NDRG1, GPC1, FOXO4, ANKRD11, CDH1, CD163,
LYZ, CYRIA, HES1, H2AZ2, LAPTM5, MS4A12, KRT23, ALB, IER3, BRD2, DCN, RCAN2, CD14, DPT, H2AC6, ADH1B, FRZB, DUSP6, PERP, TYROBP, CD36, VTCN1, C1QB, S100A8, CADM1,
LRRC15, TXNIP, TPD52, BTG1, GLUL, ASPN, IDO1, JUN, EGR1, EREG, KCTD12, HSP90AB1, JAG1, MAN1A1, MMP9, IGFBP5, ZNF551, CALD1, PTHLH, KRT6B, ADAMDEC1, ID2, CPM, PLEKHF2, ATF3,
PLEK, RNASE1, CAV1, SERPINF1, AQP1, TRIM36, RCBTB2, SELENBP1, MXRA5, KRT14, S100A9, PLTP, SOCS2, PCK1, KCNJ2, NELL2, PLVAP, SMIM7, TRIM2, GPM6B, CTSZ, PCDH9, SELENOP, SFN, PTN,
THBS2, IFITM1, ZNF91, PRNP, TGOLN2, SOX4, FST, 1060P11.3, CD93, CAMK2N1, ETS2, FOS, F11R, PRKAR2B, SLC15A3, A2M, HLA-DQA1, HSD17B2, RGS16, SPARCL1, CLDN5, PTPRC, THBD, TMEM158, TSPAN7,
CSTA, BSG, GASK1B, CD99, ATP6V0B, CRABP1, PCSK5, CPE, ID4, COL6A1, GPNMB, CA2, IRF8, SCG2, RARRES2, SCGB2A2, H2BC21, SLC16A1, INSM1, SLC6A8, DSP, EPAS1, FCER1G, CCL2, TSC22D3,
RGS2, PELI1, CYP27B1, CPB1, HLA-E, KLF10, ZFP36L2, BRD4, CA4, CHGB, DUSP4, CDK5R1, FOXO1, SAT1, RYBP, CCL20

Decreased expression (176):
TESC LRBA PACSIN3 PALLD RBPMS FABP7 IL6ST RMI1 BASP1 NPM1 NAV2 PRKAG1 HMMR SERPINB6 ALDH1A2 FOLR1 GSS TRIOBP SETD5 POP4 HPF1 MSRB1 ME1 PPP2R3C CCNA2
MYLK GALE SKIC8 SNAPC5 B9D1 RFC4 KCNMA1 SLC25A4 NIBAN1 GMPPB UCHL1 PLAC8 GSTT2 AMDHD2 ARFIP2 DDB2 FAM216A CDKN3 TPM2 TOM1L1 BRCA1 MYOF PCLAF COMMD4 CNN1
BMERB1 PFKP CIT RARRES1 TAF10 KDELR3 C1RL PTGES CYBC1 PDLIM5 MSLN TIMM9 MTCL1 CD58 AKAP10 CEP55 HAUS4 TSPYL5 TACC3 EFCAB11 ATP5PD ARMCX6 MGP PNMA2 SEL1L3
TRAK2 EPN2 EMG1 BAZ1A RXYLT1 SLC7A1 WDR6 BAG1 NIPSNAP1 WFDC2 XBP1 DESI1 SNF8 DERA ADSL COA3 SLC25A46 ALG6 HDDC2 KRT7 MPRIP TPI1 NQO1 CHMP6 OXTR
ASCC3 ZNF185 PAAF1 RFC5 MYBPC1 PRORP HOXC6 BLMH RPS27L ANXA3 POLE2 OXLD1 SLC4A4 RPL39L IFRD2 CDC25B SVIL PCYT2 ALDH3A2 TPM1 MRPS16 MAB21L2 AHI1 AOPEP ABCC3
TSPAN8 EBP TPGS2 NDUFAF3 IMPA2 TACC2 SLC2A6 HSPB8 ORMDL2 RPA3 DNM1 CBR3 UQCR10 BIN1 TDP1 SLC37A4 THTPA FZD2 AK1 LSM6 HACD1 CDH2 TRIM16 AK2 DLC1
DENND5A CCNF MRPL17 EIF4B RAP1GDS1 MYL6B KLC1 DIMT1 PPP3CB CBX6 GALNT7 PCYOX1L HOXC10 PPIF PDLIM4 SLC7A11 ACSF2 TGM2 MRPL12 CLCN3 SLC25A11 SNX11 RUNX1 KCNJ16 AURKB
PNKP
